# CRCGN015_MCF10A_48H:M21

Organism: Homo sapiens
Source: Harmonizome dataset Carcinogenome Chemical Perturbation Carcinogenicity Signatures
Set type: small molecule perturbation
Association: gene-small molecule perturbation associations by differential expression of gene following small molecule perturbation
Measurement: gene expression by L1000 assay

mestranol 10.87 um perturbation at 48 h in MCF10A (Carcinogenome)

Increased expression (15):
NOSIP, WIF1, TXNL4B, USP6NL, CASP10, BMP4, HKDC1, MCUB, PRR7, ECI1, PECR, INPP4B, TWNK, USP11, CBFA2T3

Decreased expression (13):
- PSMD10 (proteasome 26S subunit, non-ATPase 10)
- RNF167 (ring finger protein 167)
- UFM1 (ubiquitin fold modifier 1)
- ATG4A (autophagy related 4A cysteine peptidase)
- DUSP14 (dual specificity phosphatase 14)
- COPZ2 (coat protein complex I subunit zeta 2)
- GSTA4 (glutathione S-transferase alpha 4)
- TMEM164 (transmembrane protein 164)
- SLC50A1 (solute carrier family 50 member 1)
- MRPL17 (mitochondrial ribosomal protein L17)
- MSMO1 (methylsterol monooxygenase 1)
- MRPS31 (mitochondrial ribosomal protein S31)
- SS18L1 (SS18L1 subunit of BAF chromatin remodeling complex)
